# AZD-8055_NCI-H1792

Organism: Homo sapiens
Source: Harmonizome dataset Tahoe Therapeutics Tahoe 100M Perturbation Atlas
Set type: drug perturbation
Association: gene-drug perturbation associations by differential expression of gene following drug perturbation
Measurement: gene expression by RNA-seq

AZD-8055 perturbation in NCI-H1792 cell line (Tahoe Therapeutics)

Increased expression (100):
PDE4D, CDH13, ITGA2, ITPR1, SDK1, HMGA2, EFNA5, FNDC3B, NAV2, MAGI2, AKAP12, CAMK1D, PITPNC1, SIPA1L1, SOD2, AGAP1, CD44, DOCK5, ANTXR2, USP34, SMAD3, IMMP2L, ABTB2, NRG1, MTSS1,
GRB10, APBB2, MACF1, HIVEP2, FAM20C, RAD51B, RAI14, MSRB3, EGFR, CDCP1, DPYD, GBE1, ANKRD28, ATXN1, NHS, LHFPL2, AKAP13, DST, PSD3, TRIO, GALNT18, LRMDA, MEF2A, PLOD2, GFPT2,
IL1B, MAML3, NRP1, GPC6, IFI44L, LOXL2, TTC28, ARHGAP5, STC1, SEPTIN9, ABCA1, LPP, ASPH, TFPI2, LOX, CACNA2D3, NFATC2, AADAC, FER, VEGFA, SLC5A3, PALM2AKAP2, NHSL1, EXOC4, DIP2C,
EHBP1, PTK2, FAM107B, TANC2, ETV6, RBMS3, PRG2, PRKCA, CDK14, MYCBP2, PARP14, FBXL13, ZNF638, MAML2, IGF1R, FNIP1, RERE, HIPK2, ANO6, ASAP1, HDAC9, SRGAP1, LAMC1, NR3C1, LRBA

Decreased expression (100):
- GAPDH (glyceraldehyde-3-phosphate dehydrogenase)
- TMSB10 (thymosin beta 10)
- VIM (vimentin)
- HSPA5 (heat shock protein family A (Hsp70) member 5)
- FTL (ferritin light chain)
- HSP90B1 (heat shock protein 90 beta family member 1)
- PTMA (prothymosin alpha)
- RPLP1 (ribosomal protein lateral stalk subunit P1)
- RPL35A (ribosomal protein L35a)
- RPS19 (ribosomal protein S19)
- IER3 (immediate early response 3)
- GOLGA4 (golgin A4)
- P4HB (prolyl 4-hydroxylase subunit beta)
- RPS6 (ribosomal protein S6)
- EIF1 (eukaryotic translation initiation factor 1)
- RPL23 (ribosomal protein L23)
- RPS29 (ribosomal protein S29)
- RPLP2 (ribosomal protein lateral stalk subunit P2)
- RPL34 (ribosomal protein L34)
- PABPC1 (poly(A) binding protein cytoplasmic 1)
- KDM3A (lysine demethylase 3A)
- RPS8 (ribosomal protein S8)
- WDR45B (WD repeat domain 45B)
- RPS24 (ribosomal protein S24)
- RPL37A (ribosomal protein L37a)
- GNAS (GNAS complex locus)
- ANXA2 (annexin A2)
- CALR (calreticulin)
- RPS21 (ribosomal protein S21)
- YBX1 (Y-box binding protein 1)
- USP3 (ubiquitin specific peptidase 3)
- NAMPT (nicotinamide phosphoribosyltransferase)
- RPL36 (ribosomal protein L36)
- ACTG1 (actin gamma 1)
- LMAN1 (lectin, mannose binding 1)
- RPL31 (ribosomal protein L31)
- S100A6 (S100 calcium binding protein A6)
- VDAC1 (voltage dependent anion channel 1)
- RPS13 (ribosomal protein S13)
- GARS1 (glycyl-tRNA synthetase 1)
- SLC38A1 (solute carrier family 38 member 1)
- KPNB1 (karyopherin subunit beta 1)
- HSPD1 (heat shock protein family D (Hsp60) member 1)
- RBM39 (RNA binding motif protein 39)
- RPL32 (ribosomal protein L32)
- HSP90AB1 (heat shock protein 90 alpha family class B member 1)
- TPT1 (tumor protein, translationally-controlled 1)
- RPL19 (ribosomal protein L19)
- RPS25 (ribosomal protein S25)
- PDIA3 (protein disulfide isomerase family A member 3)
- FN1 (fibronectin 1)
- RPS23 (ribosomal protein S23)
- RPL11 (ribosomal protein L11)
- RPL12 (ribosomal protein L12)
- HILPDA (hypoxia inducible lipid droplet associated)
- B2M (beta-2-microglobulin)
- RPLP0 (ribosomal protein lateral stalk subunit P0)
- OGA (O-GlcNAcase)
- S100A9 (S100 calcium binding protein A9)
- RAB1A (RAB1A, member RAS oncogene family)
- RPS16 (ribosomal protein S16)
- RPS14 (ribosomal protein S14)
- RPL28 (ribosomal protein L28)
- PFN1 (profilin 1)
- EGR1 (early growth response 1)
- ARF4 (ARF GTPase 4)
- RPL37 (ribosomal protein L37)
- RPS11 (ribosomal protein S11)
- UGCG (UDP-glucose ceramide glucosyltransferase)
- HIF1A (hypoxia inducible factor 1 subunit alpha)
- MARCKS (myristoylated alanine rich protein kinase C substrate)
- MARS1 (methionyl-tRNA synthetase 1)
- PIK3C2A (phosphatidylinositol-4-phosphate 3-kinase catalytic subunit type 2 alpha)
- MORF4L2 (mortality factor 4 like 2)
- RPS27 (ribosomal protein S27)
- RPL7A (ribosomal protein L7a)
- GSTP1 (glutathione S-transferase pi 1)
- RPS12 (ribosomal protein S12)
- POTEF (POTE ankyrin domain family member F)
- TAF1D (TATA-box binding protein associated factor, RNA polymerase I subunit D)
- RPS5 (ribosomal protein S5)
- STRN3 (striatin 3)
- TPM4 (tropomyosin 4)
- EIF5B (eukaryotic translation initiation factor 5B)
- IFITM3 (interferon induced transmembrane protein 3)
- MARCHF6 (membrane associated ring-CH-type finger 6)
- SEC61G (SEC61 translocon subunit gamma)
- PRRC2C (proline rich coiled-coil 2C)
- RPL9 (ribosomal protein L9)
- RPL27A (ribosomal protein L27a)
- PNISR (PNN interacting serine and arginine rich protein)
- LOC112694756 (uncharaterized LOC112694756)
- SRP54 (signal recognition particle 54)
- RNF145 (ring finger protein 145)
- MT2A (metallothionein 2A)
- UBE2B (ubiquitin conjugating enzyme E2 B)
- ARID4B (AT-rich interaction domain 4B)
- NUCKS1 (nuclear casein kinase and cyclin dependent kinase substrate 1)
- CYP1B1 (cytochrome P450 family 1 subfamily B member 1)
- EIF2S2 (eukaryotic translation initiation factor 2 subunit beta)
